Organism: Homo sapiens
Source: Harmonizome dataset Tahoe Therapeutics Tahoe 100M Perturbation Atlas
Set type: drug perturbation
Association: gene-drug perturbation associations by differential expression of gene following drug perturbation
Measurement: gene expression by RNA-seq

Increased expression (47):
EGFR, USP34, IGFBP3, PDE4D, GRB10, ROBO2, HSP90B1, ASPH, CANX, RICTOR, LDHA, AHNAK, SAMD4A, LRRFIP1, PDIA4, PDLIM5, GOLGA4, ARHGEF12, CD55, SRRM2, EFNA5, DST, EZR, TAF1D, NKD1,
AGAP1, MDGA2, JMJD1C, STC1, ITGA6, PABPC1, CALU, CDC42BPA, FLNB, ZFAND3, ESYT2, BIRC6, MAML2, RBPJ, STAG2, TCF7L2, GMDS, B2M, TRIO, ANXA2, ERO1A, LAMB3

Decreased expression (57):
- SERPINE1 (serpin family E member 1)
- GAPDH (glyceraldehyde-3-phosphate dehydrogenase)
- VIM (vimentin)
- HSP90AA1 (heat shock protein 90 alpha family class A member 1)
- PCCA (propionyl-CoA carboxylase subunit alpha)
- PTMA (prothymosin alpha)
- RAP1B (RAP1B, member of RAS oncogene family)
- PLOD2 (procollagen-lysine,2-oxoglutarate 5-dioxygenase 2)
- HSP90AB1 (heat shock protein 90 alpha family class B member 1)
- RPS16 (ribosomal protein S16)
- NAV2 (neuron navigator 2)
- RBM25 (RNA binding motif protein 25)
- FNDC3B (fibronectin type III domain containing 3B)
- TPT1 (tumor protein, translationally-controlled 1)
- PPFIBP1 (PPFIB scaffold protein 1)
- ZBTB20 (zinc finger and BTB domain containing 20)
- RPS8 (ribosomal protein S8)
- WASF2 (WASP family member 2)
- RPL26 (ribosomal protein L26)
- GNPDA1 (glucosamine-6-phosphate deaminase 1)
- RORA (RAR related orphan receptor A)
- ANKRD11 (ankyrin repeat domain 11)
- RPLP1 (ribosomal protein lateral stalk subunit P1)
- MACF1 (microtubule actin crosslinking factor 1)
- SNX9 (sorting nexin 9)
- RPLP2 (ribosomal protein lateral stalk subunit P2)
- KHDRBS1 (KH RNA binding domain containing, signal transduction associated 1)
- HSPA5 (heat shock protein family A (Hsp70) member 5)
- IGF2 (insulin like growth factor 2)
- DDX1 (DEAD-box helicase 1)
- PARD3 (par-3 family cell polarity regulator)
- KANSL1 (KAT8 regulatory NSL complex subunit 1)
- CALM2 (calmodulin 2)
- RAB2A (RAB2A, member RAS oncogene family)
- FN1 (fibronectin 1)
- CEMIP (cell migration inducing hyaluronidase 1)
- NAP1L1 (nucleosome assembly protein 1 like 1)
- NDRG1 (N-myc downstream regulated 1)
- SMURF1 (SMAD specific E3 ubiquitin protein ligase 1)
- FTL (ferritin light chain)
- MT2A (metallothionein 2A)
- PRRC2C (proline rich coiled-coil 2C)
- MYO5B (myosin VB)
- CARD16 (caspase recruitment domain family member 16)
- ENO1 (enolase 1)
- NAMPT (nicotinamide phosphoribosyltransferase)
- ERRFI1 (ERBB receptor feedback inhibitor 1)
- ANKHD1 (ankyrin repeat and KH domain containing 1)
- PGK1 (phosphoglycerate kinase 1)
- PTK2 (protein tyrosine kinase 2)
- DSCAM (DS cell adhesion molecule)
- GBE1 (1,4-alpha-glucan branching enzyme 1)
- TMSB10 (thymosin beta 10)
- PDE10A (phosphodiesterase 10A)
- LMO7 (LIM domain 7)
- KMT2C (lysine methyltransferase 2C)
- RPS6 (ribosomal protein S6)

Gene set: Arbutin_NCI-H596
Arbutin perturbation in NCI-H596 cell line (Tahoe Therapeutics)
